Set: CRCGN009_HEPG2_24H:E04
Species: Homo sapiens
Database: Harmonizome dataset Carcinogenome Chemical Perturbation Carcinogenicity Signatures
Description: norethindrone 2.57 um perturbation at 24 h in HEPG2 (Carcinogenome)
Set type: small molecule perturbation
Association: gene-small molecule perturbation associations by differential expression of gene following small molecule perturbation
Measurement: gene expression by L1000 assay

Increased expression (32):
- IKBKE (inhibitor of nuclear factor kappa B kinase subunit epsilon)
- HEBP1 (heme binding protein 1)
- C2CD2 (C2 calcium dependent domain containing 2)
- PPARG (peroxisome proliferator activated receptor gamma)
- RPP38 (ribonuclease P/MRP subunit p38)
- RRS1 (regulator of ribosome synthesis 1)
- CIAO3 (cytosolic iron-sulfur assembly component 3)
- ABCC5 (ATP binding cassette subfamily C member 5)
- INPP4B (inositol polyphosphate-4-phosphatase type II B)
- NUDT9 (nudix hydrolase 9)
- P4HTM (prolyl 4-hydroxylase, transmembrane)
- CYCS (cytochrome c, somatic)
- GSTZ1 (glutathione S-transferase zeta 1)
- HERC6 (HECT and RLD domain containing E3 ubiquitin protein ligase family member 6)
- PFKL (phosphofructokinase, liver type)
- AMDHD2 (amidohydrolase domain containing 2)
- MAP7 (microtubule associated protein 7)
- PEX11A (peroxisomal biogenesis factor 11 alpha)
- PAF1 (PAF1 component of Paf1/RNA polymerase II complex)
- PIH1D1 (PIH1 domain containing 1)
- CEBPD (CCAAT enhancer binding protein delta)
- LCN2 (lipocalin 2)
- XPNPEP1 (X-prolyl aminopeptidase 1)
- APP (amyloid beta precursor protein)
- DMTF1 (cyclin D binding myb like transcription factor 1)
- CCNF (cyclin F)
- DYRK3 (dual specificity tyrosine phosphorylation regulated kinase 3)
- SRC (SRC proto-oncogene, non-receptor tyrosine kinase)
- HSPA1A (heat shock protein family A (Hsp70) member 1A)
- SLC27A3 (solute carrier family 27 member 3)
- KLHL9 (kelch like family member 9)
- SCYL3 (SCY1 like pseudokinase 3)

Decreased expression (26):
ST6GALNAC2 SLC7A5 IARS2 CASP7 CCNB2 ITGAE IDH1 DHRS7 KDM3A DNTTIP2 OXA1L FIS1 SPAG4 SLC35F2 FGFR4 UGDH MAP4K4 PCK2 ZNF586 RNF167 PCNA GNAS MAPK13 P2RX5 TM9SF3
TLCD3A
